Organism: Mus musculus
Source: Enrichr library RummaGEO DrugPerturbations 2025
Set type: genes differentially expressed after treatment with a drug or compound
Resource: https://rummageo.com/

Up-regulated or higher (24):
Cyp17a1 Sik1 Tm6sf2 Pls1 Cd36 Vxn Hsd17b3 Gal3st1 Mat1a Tceal8 Tuba8 H3c1 Fst Lgals1 Cyp39a1 Edil3 Stap1 Rnd2 Robo1 Tubb3 Eda Lrtm2 Mfsd2a Sigirr

Down-regulated or lower (41):
- Gtpbp4 (GTP binding protein 4)
- Hsd17b2 (hydroxysteroid (17-beta) dehydrogenase 2)
- Klhl2 (kelch-like 2, Mayven)
- Slc66a1 (solute carrier family 66 member 1)
- Slco5a1 (solute carrier organic anion transporter family, member 5A1)
- Pdilt (protein disulfide isomerase-like, testis expressed)
- Srd5a2 (steroid 5 alpha-reductase 2)
- Casd1 (CAS1 domain containing 1)
- Fam163a (family with sequence similarity 163, member A)
- Arhgap26 (Rho GTPase activating protein 26)
- Dpy19l3 (dpy-19 like C-mannosyltransferase 3)
- Tuft1 (tuftelin 1)
- Serpina9 (serine (or cysteine) peptidase inhibitor, clade A (alpha-1 antiproteinase, antitrypsin), member 9)
- Nhej1 (non-homologous end joining factor 1)
- Irf2 (interferon regulatory factor 2)
- Elovl3 (ELOVL fatty acid elongase 3)
- Kcnk10 (potassium channel, subfamily K, member 10)
- Tspan33 (tetraspanin 33)
- Rapgef4 (Rap guanine nucleotide exchange factor (GEF) 4)
- Rd3 (retinal degeneration 3)
- Mpp4 (membrane protein, palmitoylated 4 (MAGUK p55 subfamily member 4))
- Spata22 (spermatogenesis associated 22)
- Hmx1 (H6 homeobox 1)
- Rassf3 (Ras association (RalGDS/AF-6) domain family member 3)
- Cops7b (COP9 signalosome subunit 7B)
- Cyp2u1 (cytochrome P450, family 2, subfamily u, polypeptide 1)
- Zfp445 (zinc finger protein 445)
- C8a (complement component 8, alpha polypeptide)
- Fzr1 (fizzy and cell division cycle 20 related 1)
- Nudt7 (nudix hydrolase 7)
- Moxd1 (monooxygenase, DBH-like 1)
- Cyp7b1 (cytochrome P450, family 7, subfamily b, polypeptide 1)
- Mn1 (Mn1 proto-oncogene, transcriptional regulator)
- Myo18b (myosin XVIIIb)
- Cnmd (chondromodulin)
- Fmn2 (formin 2)
- Myh10 (myosin, heavy polypeptide 10, non-muscle)
- Osgin1 (oxidative stress induced growth inhibitor 1)
- Brsk2 (BR serine/threonine kinase 2)
- Chl1 (cell adhesion molecule L1-like)
- Nup62cl (nucleoporin 62 C-terminal like)

Gene set: GSE171269 1 V 2 PIOGLITAZONE MOUSE
Study: GSE171269
